SYT1
Homo sapiens, Harmonizome dataset LINCS L1000 CMAP CRISPR Knockout Consensus Signatures

synaptotagmin I. The synaptotagmins are integral membrane proteins of synaptic vesicles thought to serve as Ca(2+) sensors in the process of vesicular trafficking and exocytosis. Calcium binding to synaptotagmin-1 participates in triggering neurotransmitter release at the synapse (Fernandez-Chacon et al., 2001 [PubMed 11242035]).[supplied by OMIM, Jul 2010] (NCBI Entrez Gene Database, 6857)

Link: https://ncbi.nlm.nih.gov/gene/6857
Set type: gene perturbation
Association: gene-gene associations by differential expression of gene A following perturbation of gene B
Measurement: gene expression by L1000 assay

Increased expression (250):
GAPDH, PLN, HBB, ZDHHC6, C7, CPVL, DES, TMEM14B, AGR2, POLE2, FOXF1, LYZ, LSM5, ALDH1A2, PLAT, SPC25, NAT1, RNASE1, DMBT1, RPA3, KLHL23, MGP, F13A1, PDLIM3, SELENOW,
MS4A6A, PPA2, IDH2, HOXB6, HSDL2, CEP15, CYP2B6, CDC42EP3, DEGS1, CD93, ARL3, SLC39A8, RBM3, EPHB2, ZBTB18, HNMT, WFDC2, COPS4, LGALS13, RMI1, NQO2, DACH1, IMPA2, SNRPG, MECOM,
BCHE, ARID4A, OIP5, ADGRF5, SPRY1, FBXO5, CCNA2, NSL1, SRGN, COMMD8, AKR7A2, CST3, F2R, SPARCL1, THBS1, DMAC2L, ENC1, TMEM38B, TMX1, RAD51AP1, CDKN3, COQ2, NUSAP1, IARS2, CDCA3,
LAMP5, BIRC5, NRGN, CTSH, BARD1, ADRA2A, SRP9, RPS5, PCGF2, PLA2G2A, GNG10, CDCA4, GSTO1, FZD6, IGF1, NEIL3, CDS1, DTYMK, MAD2L1, BST2, GUCY1B1, ACTL6A, DCPH1, TRAPPC2L, ASF1A,
UBE2E1, MRPL48, SEC23A, LY86, DLGAP5, NDUFAB1, PDGFC, ESR1, GINS2, LAMP3, GINS1, PPP3CB, TCF21, NHS, CHN2, HELLS, PSMA3, ARHGAP29, AGPAT5, RNASE6, MSLN, GLB1L2, HADHA, PBK, LST1,
TMSB15A, NELL1, MEIS2, BPHL, SKIC8, RLIG1, DCAF10, ETS2, VANGL1, DAPK1, PRDX3, MRPS16, CDC42, ERI2, THYN1, EVI2A, SIVA1, HERC5, CNIH1, ANGEL2, SHTN1, KIF20A, TRMT5, SHCBP1, PGC,
PUDP, SFTPC, COXFA4, TNNI1, MYH2, STOML2, ACSL5, LGALS1, ITGB3BP, CBX3, IFT52, KCNE4, ASF1B, PIR, GTSE1, CDC25C, ANXA3, ENOPH1, P2RY14, COMMD10, AURKA, COL4A5, NDNF, PBX1, ASNSD1,
DCK, ASCL1, DET1, MRPL57, PFKL, STEAP1, NVL, MB, DPYSL2, PLPBP, CLEC4A, RDH11, DEK, MYCN, SELENOF, FXYD6, ECI2, E2F8, CADPS2, CDKN2C, GEMIN2, RNASEH2A, PRDX2, YEATS4, CLEC11A,
DCXR, CETN2, ATF1, GREB1, EDNRA, TPPP3, TIMM8B, MS4A4A, EPS8, SUCLG2, FBXO28, FKBP14, LTBP1, PCTP, MAGT1, KRCC1, PRDX4, PTK2, MYOT, CCNE2, SUV39H1, NQO1, CSRP3, TIA1, ACTN2,
SF3B5, MYL2, RAB20, RMND1, RAMP1, NR2F1, COL4A6, GNAO1, AP1S2, SNHG32, COX7B, NUP54, BMI1, TSPAN8, OLFM1, AHR, SDC2, ACAT2, NR2F2, POLE3, TYROBP, SLC25A6, SNRPB, TIMM9, EMC9

Decreased expression (249):
KRT14, MT1X, KRT5, GNAS, KRT15, KRT17, DSP, GABRP, CHI3L1, MXRA7, CRYAB, HSPA1A, KRT7, SCPEP1, AQP3, LTF, ASS1, VTCN1, TRIM29, KRT16, ADM, KRT6A, EIF5A, SCGB2A2, PXDN,
ANXA1, SYNGR3, HSPH1, MT1G, DNAJC2, FTH1, STC2, PLXND1, NRCAM, INHBA, NEAT1, EPS8L2, GADD45A, BHLHE41, EIF5B, RND3, IKZF1, PERP, ASNS, KRT6B, TIMM22, MAP7, RBM34, HTRA1, FGB,
MAGEA3, POU2AF1, TM4SF1, MT1H, FNDC3B, INHBB, SIRT3, FN1, PUF60, UCHL1, CHAC1, EFHD1, SPATA20, VAMP1, SLC2A6, TAX1BP3, PIP, PI3, MZB1, AZGP1, POLG2, SIRPA, SLC38A1, PRAME, MYH9,
FKBP11, MINK1, GOLGA8A, CTSD, RRAGC, GATAD2A, IGF2R, RIMS3, CEACAM7, HK2, SLC7A5, S100A8, GRN, MAMLD1, AMDHD2, SUPV3L1, ARMCX3, LPIN1, CDKN1A, SPRR1B, APOD, MAP1LC3B, THBS2, WARS1, ANKRD11,
OXTR, CX3CL1, AP3D1, SLPI, CP, H2BC5, OLFML2A, KRT23, PFKFB3, TRIP6, GPNMB, KRT19, CA12, PNMA8A, ZFP36L2, DNAJB2, NDRG4, SLC2A1, HMGCS2, IRS2, CYP27B1, IGLL1, MT1HL1, TAC1, MFGE8,
GRAMD2B, ZIC1, JMJD6, GALNT2, GSDMB, TPST2, CYP1B1, PGGHG, HMOX1, TNFRSF21, CLCA2, CLIC3, BAMBI, ENAH, PITX3, RGS16, CNOT4, MAN1C1, PCDH9, SOX9, LAMB1, ATP1B3, NEFM, DLK1, ITGB4,
SLC3A2, JCHAIN, ROPN1B, OSBPL10, IKBKE, SIK1, OGT, STIP1, XYLT1, BSG, ZC3H12A, TARP, F3, CTNND1, TSC22D2, H2AC6, C3, TCF7L1, MCM2, DSG3, DNAJC6, EMP1, PEG10, SLC2A5, PPL,
HLA-DQA1, MT2A, PTK2B, NTRK2, APOL2, SERPINB2, PIM1, DDX21, CD79A, FOXD1, TPD52L1, SLC7A1, PLAUR, EGR1, BTG1, KRTAP1-1, SCN3A, SYNE3, MBOAT2, GABARAPL1, TPD52, PABPC4, RUNX3, TRIB3, NOTCH1,
RHBDF1, AEBP1, MET, UGT2B28, SLC35D1, PKP1, C1S, FGF1, S100A7, SOX10, CTSZ, TP63, NDRG1, POLR2D, ARHGEF18, SPTBN1, CCN3, GDPD5, DEPTOR, MT1F, MMP7, ZBED2, PLAAT3, HSPA2, COL6A1,
SPRR3, LIMK2, ABAT, SQSTM1, NARS1, TUBB2A, EIF6, NAMPT, CARMIL1, ITGA6, PGAP3, LHFPL2, BIK, RAB6B, PBXIP1, ELF5, PIP4K2C, PGBD5, ZYX, HSPA6, PLXNA1, BLNK, CTSK, PLK2
